K562 ENTINOSTAT 10NM 24H
Homo sapiens, Enrichr library Sciplex Drug Perturbation Signatures 2025

Set type: genes differentially expressed after treatment with a drug or compound
Resource: https://jaspar.elixir.no/

Up-regulated or higher (499):
AGAP1 GNPDA1 SRPK1 HMOX2 DENND4A SLC22A23 KYAT1 ATXN2 ASH1L MEIS2 HARS1 DHRS3 SREBF2 GNAQ SPATS2L MED13 CUX1 CDH12 GATAD2A SLC25A37 ZFR CALCOCO1 TOP6BL RAD51B USP3
RNF213 BMP2K ARID1A RPRD1A CLEC16A RHOQ DAG1 SAE1 MGAT5 PRKCB SORCS1 DYRK1A GABRG3 EFL1 PTPRJ ZZZ3 PRDM2 ERP44 VPS41 AGPAT3 NPLOC4 SLC25A42 ACSL4 DNPEP PAXIP1
EDEM3 TPM4 SOS1 LUC7L3 FOXO3 RIPOR3 TCF20 DIP2A RPS6KC1 ADGRB3 FAM13B CCDC57 IARS1 PCGF6 PCYT1A SRPK2 WBP11 PDZD8 CRPPA MACC1 MACF1 POU2F1 ZCCHC7 DNM2 KMT2A
SULF2 CALU MPZL1 TTC3 ACTN4 NPL WRN RNF24 MARCHF3 ITSN1 ST3GAL2 NECTIN2 ANKRD11 PTGES3 SIK3 SPG7 UGGT1 RFX7 DNAJA1 CHORDC1 PRRC2B KIF20B PLEKHA5 MTRES1 MAPK6
LPCAT3 KIAA0232 PDE4D GOLM2 POM121 ARIH1 ARID4B KIF13A MGST3 RHOA ANKRD28 SLC2A13 KCNQ5 FAM168A PHTF2 LRRC4B FRMD8 ADNP2 HDAC8 TMEM245 CRY1 SLC43A3 CORO1C ANK3 TRPS1
ITCH PJA2 MIER1 ARIH2 PSMB5 KIF5B ULK4 INTS6 VAPA FAM193A TRAP1 SMAD2 NCAPG2 ARHGEF12 ETFA ASH2L MAP2K1 PTRH2 TADA1 FBXL17 SCN9A ESRRA ALDH1A2 SEPTIN6 STIM1
TP63 ATG13 SLC27A2 CILP COPA JARID2 SUFU AGO2 PDE8A CPSF4 ATP6V1A CCND3 L2HGDH NEK7 RCL1 HIVEP1 DBF4 SIRAL2 DCAF6 ADIPOR2 TSPAN14 OXSR1 ORC3 TFRC MON2
CPEB1 DIPK1A USP54 RAB11FIP1 FOXJ3 SFXN1 LSR RTN4 NFE2L2 FYN SESN1 TARS1 RAPGEF2 LRRC61 LRCH3 ZNF592 CLASRP MOB1B PDSS2 QTMAN HNRNPM OSBPL9 INTS4 BLVRB DIAPH3
DNAH14 ZEB2 CNOT4 POFUT3 PARD3 RHBDD3 USP24 TMEM41B FBXL13 UBE2Q2 ADNP TGFB1 RAI14 CFH DDX39A LONRF3 UBE2E1 SETD5 CDC27 KIF2A IPPK INVS MAP3K14 SIMC1 AARS1
NUMA1 PACS1 SLC11A2 FADS2 NCOA2 DENND5A MCPH1 MTPN CPEB3 TET3 MTF2 SBNO1 ZMYM2 LYPLAL1 RYBP NPAT RTCB OLA1 CPEB4 NDST1 NDUFAF2 BTG1 WAC RIC1 FNBP1
SETX FLOT2 PRAME MYBL2 RSF1 SEC14L1 RB1CC1 SMARCC1 AIG1 PRELID2 THSD4 RASSF3 DNASE1 MRPS18B GNB1 NR6A1 KIAA1328 IQGAP2 MYO9B GMEB1 CARS1 MYO1D PDE4A NPEPPS PICALM
VOPP1 FAM178B ORC4 WASF2 BTBD9 SLC25A15 PHLPP1 PDIA5 HSPG2 FAM135A HIP1 UBE2H P2RX1 YY1 ZYG11A FBXW7 PCDH9 QKI SMARCC2 ATP2B1 SUPT3H ITGA5 E2F3 CLINT1 PPP1R12A
SCAND3 NLRP1 ABCB10 TULP3 CBL CEP85L CEP104 RUNX1 PRPF38B NFAT5 CLTC ESYT2 SNX8 TLK1 HUWE1 PKN2 ACER3 PRKAR2A TBC1D32 POLK SEC16A SKA2 ARHGAP35 SLC10A7 SLC20A1
TBC1D14 GFOD2 NSF ZNF609 R3HCC1L SUMF1 PLA2G12A CASS4 LIN9 FOXP1 PEAK1 FTO DENND1B ACVR1 BIRC6 MAML2 ADD1 POLG2 TUT4 PSPC1 GCLC ZMYM4 GPC5 FBXO11 GABBR1
KIAA1958 MAP4K3 PHIP RLF AHDC1 ADGRL1 LRP10 ASCC3 HSDL2 MTMR14 SLC35F5 PRPF8 ARL5A RNGTT RFC3 FAM222B WT1 YY1AP1 RBSN CRADD TSPAN5 PLD3 SHPRH CATSPERB ADAM17
ADAMTS14 LARP1 SEC62 HELQ RPRD2 KRT18 RABGAP1L NLK CHST11 RAB3GAP1 ITGA2B RBM20 ZNF274 CFLAR PKM TARBP1 SNX1 TEAD1 CCDC32 MLF1 WWOX SFXN5 AMFR YES1 ITSN2
ELP4 GTF2F2 RAP1A DNMT1 EZH2 SLC3A2 NCOA4 ERO1B BICD1 MED13L CTDSPL2 SPIRE1 NRIP1 ATP11A TUSC3 RBM39 PCMT1 MAP7 STAU2 AGAP3 CR1L RSBN1 PRKCSH KAZN DYM
COL25A1 METAP1 CAMKMT HMBOX1 PHKB NUP160 DENND4C SNX3 USP15 SMG1 SEC11A VTI1A HDLBP TM9SF3 BCR RAP1B MAP3K20 EMSY CD2AP ZNF431 MAN1A1 HS2ST1 ARMC8 CCT8 MYLIP
METAP2 FNDC3A HEMGN POGZ ARB2A CEP192 DSCAM SPATS2 GATAD2B FGF13 GSE1 AGFG2 CDC42BPA ATXN3 ATXN2L MBOAT2 RPS6KA3 HADHB CDYL MARCHF7 GMPR CCDC6 ZC3HAV1 PPP1R12B CAMSAP2
BUB1 ANKRD13C UIMC1 CSNK1G2 LIMD1 PPP4R3A AGL PGK1 MAPRE3 SREBF1 SASS6 STRN3 RERE CBFA2T2 SUPT6H CAMSAP1 SLCO2B1 ABCC4 EPS15 RAB3GAP2 NEDD4L EPB41 WDHD1 PIP4K2A

Down-regulated or lower (499):
DOCK11, RPL22, CENPP, SYNJ2, PHF2, BCOR, LDLR, TSEN2, DNAJC2, SLC33A1, CRK, SMARCA4, EXOC4, TET1, MVD, NEBL, LSM14A, RBBP4, HP1BP3, CHD9, PIKFYVE, TTC21B, NSMAF, ST3GAL3, MAU2,
KLHL20, RPS21, HSPA8, MICAL2, QPRT, MRPS31, RC3H1, ACAP2, SURF4, UBR4, PFKFB3, CPPED1, FAAP20, MARK3, TNPO3, CUTA, ATAD2B, BLM, ATP6V0A2, YTHDF3, NCAM2, STXBP5, TBC1D22A, RAB7A, PHGDH,
SPG11, THADA, UBR1, NDUFS4, CBFA2T3, KIF14, DDX56, PRDX1, RPN1, CAPN2, MTG2, UBA6, CCDC91, RPL6, BMPR2, STEAP1B, HSP90B1, IMMP2L, SLC6A8, CHD4, RBM6, RHOT1, MGA, KMT5B, TBC1D5,
TRAK1, NDUFV1, PRR16, PRIM2, TMOD3, OGA, CDC42, RNF216, RAD21, SRBD1, RBM14-RBM4, TAF1, REST, HNRNPD, YWHAZ, LYRM4, SFPQ, UBL4A, MYB, TNRC6A, RPS5, BCAT1, NSD2, BAZ1B, VDAC3,
BRIP1, PUS7L, RPS15, NEK1, SRRM2, HSPA9, PPP3CB, SIPA1L1, KIF1B, SART1, CEP350, PPIB, DNA2, CSDE1, NUP107, GINS1, MFN2, LRRFIP1, PAFAH1B2, YIPF6, COPE, BAZ2A, STIL, SLC39A11, PHTF1,
METTL15, PRRC2C, NCOR1, MKI67, RPLP0, EIF3B, SMAP2, TAF3, ANKRD12, TMEM209, DDX24, PPIP5K2, RNF157, CDC42SE2, EIF3K, ATP5F1B, EYA3, SGMS1, RPLP1, PDIA3, VMP1, RPL14, STAT5B, PPP1R9B, SDCCAG8,
SOX5, GPHRA, MPHOSPH10, STAG2, ATP5MJ, MKLN1, ACO2, SLC25A13, PRR14L, TMEM181, MINDY2, ANKRD17, HERC1, ARL15, CNOT11, DDX10, DEK, HNRNPU, TCF12, AP3B1, FDPS, FLNA, CAP1, DRC8, KIF21A,
AQR, FAM168B, DEAF1, CIZ1, ENO1, NOL4L, MCM7, PRRC2A, CUL2, NCAPD2, TPR, PPIG, GAPDH, SMARCAD1, BLTP2, ERGIC3, TAC4, GTF2E2, SUN1, ZNF652, NUP214, ESYT1, KLHL22, NDUFB7, ZKSCAN1,
CREB5, EIF3I, RPS3, CMTR1, SUSD1, H2BC8, FAF1, DHX15, PNPLA8, TBL1X, PIP5K1B, TBL1XR1, TUBB, DOCK8, ANTXR2, HLCS, PPP4R1, CLTCL1, TTC17, KANSL3, PRPF40A, NVL, ARHGAP6, HYCC2, LDHA,
NAA15, LARP4, ZBTB38, PTPRC, PKIB, ZBTB20, BZW2, CDR2, CCDC12, UTP20, BCL2L1, NSMCE2, CCAR1, STAT5A, EEA1, MRPL13, EIF2AK3, GOLIM4, CENPF, USP32, SMCHD1, VPS13B, ILRUN, RBM12B, ABL1,
ANGPT1, HSP90AA1, MRRF, UBA52, GOLGA4, AUH, LPIN1, GMPS, ARFIP1, RAB33B, KIAA0319L, ZNF106, GFPT1, XRCC5, ARHGAP15, OGDH, ATP5PB, CALR, POLA1, SAR1A, TBCE, HECTD4, XPO1, CALN1, TNRC18,
RAD51C, ALG13, SENP5, TTI1, DDX54, NCKAP1, ARHGAP24, YME1L1, TNPO2, LRRC8B, DLGAP3, PSMD5, MTHFR, KLHDC10, RPS9, TIAM2, SND1, CDT1, PSMD3, CAPZA1, ZBTB11, CTNNB1, HIC2, TTC7B, LARS2,
ATG7, GIT2, DMAC2L, FER, KANSL1, HNRNPA1, EPRS1, GOLGB1, MZT2B, SRSF4, LRRFIP2, QSER1, MYCBP2, NIBAN1, MRPL52, SRRM1, RPL18, RC3H2, HADHA, NIPSNAP2, ACSM3, HSPD1, LOC112694756, AVL9, JMJD1C,
POU6F2, SLTM, ACTG1, ANXA7, LRP12, ZBTB35, MAP3K11, KIF4A, UTP14A, PELI1, EXT1, XRCC4, ARHGAP18, TIMP1, CANX, RPL28, EIF4G1, SPTBN1, COA1, UBP1, PPP1CB, UROD, BLTP1, CPSF2, EXT2,
TRAPPC10, PHACTR2, UQCRH, CTSC, THEM4, FBXO28, TPM3, DCHS2, TPX2, CREB3L2, NAA25, PTCD3, RMND5B, HNRNPF, SETD2, VIM, POLH, RPL19, PRKDC, GLO1, AKAP8L, GGPS1, TPI1, PA2G4, MASTL,
FXR1, PSMD14, KEL, THOC1, XKR3, GPAT3, CLASP2, LCLAT1, STIP1, ADAMTS3, ADGRV1, TRIM24, ELOF1, NR2F2, RPS27A, NOL11, DNAJC16, TUBGCP2, ARID1B, SSR2, FAM171A1, SPAG9, HLTF, SMAP1, KPNB1,
GNGT1, EGFL7, TRMT2B, MTFR1, SET, R3HDM2, FBH1, FCHSD2, COMT, UBR3, MSI2, SMAD3, CCDC88A, BRD4, TCF25, FASTKD1, LYN, KBTBD2, KMT2C, GDA, XRCC6, EEF1B2, SMIM44, TANC2, PKD1,
BDP1, NSUN4, SPIDR, ZFPM2, ANO10, GPATCH4, POM121C, PDLIM5, TMEM87A, MBOAT7, UGGT2, REV3L, CDK12, ZNF496, MTOR, MRTFB, GSK3B, IFNAR2, KNOP1, RBM15, CKAP5, BTBD2, DNAJC11, CLIP1, WDR26,
CD59, UBE3C, DNAJB6, PSME4, MIB1, MDN1, RANBP10, DIP2B, UPF3B, AAGAB, SLC25A21, PPP4R3B, VCL, RBM25, MAP3K5, H4C8, TOMM20, MLEC, RPS12, HERPUD2, HDGF, PDCD6IP, MAN2A1, KAT6A, LEPROT,
RPL4, FARS2, IPO7, RPL15, RAB2A, SMYD3, SS18, SLC25A16, CCDC138, NABP1, ITFG1, CHD8, SUCLG2, SF3A3, COMMD1, MUSK, ATP1B3, FANCC, TJP1, RPLP2, PLAGL1, QPCTL, PIF1, PPP2R2A
